Organism: Homo sapiens
Source: Enrichr library HDSigDB Human 2021
Set type: gene signatures collected for Huntington's disease research
Resource: https://www.hdinhd.org/

Genes (320):
AASS, ABCB1, ABCC1, ACADM, ACOT1, ACOT2, ACY3, ADA, ADPRM, ADSS1, AFAP1, AFM, AHRR, AIM2, ALDH3B1, ALDH3B2, ANAPC5, ANKRD13A, ANP32E, ANXA5, APLP2, APOD, ARHGAP18, ARHGEF37, ARMCX5,
ARSB, ATL3, ATP11A, ATXN1, AXIN1, BARX1, BBS2, BMI1, BRCA1, BTG3, CALCA, CARHSP1, CBX4, CBX8, CCDC112, CCDC122, CCND2, CD2AP, CD46, CD82, CDC23, CDKN1A, CDKN1C, CENATAC, CENPE,
CENPO, CEROX1, CHCHD7, CHDH, CHP2, CIRBP, CLDN14, CLDN7, CLSPN, CNOT10, COBLL1, COL9A2, COMMD3-BMI1, CPA5, CPNE3, CPOX, CREB3L2, CREB3L4, CRYBB3, CSRNP1, CUL7, CYB5R2, CYTH1, DCAF15, DDB1,
DDX17, DDX60, DECR1, DENND2B, DERA, DHDH, DHTKD1, DIAPH2, DLL1, DLX1, DLX2, DMRTC1, DMRTC1B, DPH7, DUSP3, E2F2, EDA2R, EFHC2, EGF, EIF2AK2, ELOVL2, ERCC3, FAAH, FAH, FAM219B,
FEZF2, FGFR4, FIRRE, FKBP14, FNBP4, FUBP3, FZD5, GABRR2, GALNT10, GALNT4, GCA, GGT6, GNB4, GPC5, GPI, GPR50, GREB1, GTF2A1, HERC6, HFE, HFM1, HIP1R, HNMT, HOXA1, HOXA7,
HOXB9, HOXD10, HOXD9, HYI, ICAM4, IDH2, IFFO1, IFIH1, IFIT1, IFIT1B, IL12RB1, IL17B, IL17RB, INTS2, INTS6L, IP6K2, IPPK, IRAK1, IRGM, IST1, ITK, JMJD7, KCTD14, KLHL35, LAD1,
LCTL, LGALS4, LIMD1, LIN28B, LIX1L, LPIN3, LTA4H, MAGEL2, MBLAC2, MEIOSIN, MFSD2B, MIF4GD, MNDA, MPHOSPH6, MROH3P, MTFR2, MX1, MX2, MYBL1, MYH3, NAALADL2, NCKAP5, NDUFAF6, NFE2L3, NFYA,
NFYB, NMI, NOX4, NQO1, NUDT13, NUDT6, NUPR2, OASL2P, OR10V1, OR2V1, OR2Y1, OTUD7B, P2RX4, PARP12, PARP4, PARPBP, PAX3, PCDH15, PHACTR4, PLA2G4A, PLD6, PLPP2, PMAIP1, PMM2, POC1A,
POC1B-GALNT4, POLR2A, PPL, PPP1R1C, PRKN, PROB1, PRORSD1P, PRPF6, PRR14, PSAT1, PSME1, PYHIN1, QSOX1, QSOX2, RABEP2, RAG1, RBBP8, RBM11, RBM3, RCOR3, REST, RFC3, RFT1, RIOK1, RIOX2,
RNF114, RNF43, RXRG, S100A9, SACK1B, SACK1F, SATB2, SCAP, SCG5, SCRG1, SEC24D, SERTAD2, SFMBT2, SFT2D2, SGCB, SGPP1, SH3BGRL, SH3GLB1, SIRT1, SLC1A7, SLC25A16, SLC2A9, SLC34A3, SLC35B3, SLC45A3,
SLC66A3, SLC67A1, SLC75A1, SMOC1, SND1, SNHG18, SNX22, SNX7, SOX8, SPAG6, SPATA13, SPG7, SPIN4, SRD5A3, SRPX, SRSF5, SSBP1, STAT6, STIM1, STOM, STXBP2, SUN1, SYCP3, SYNE3, TACR2,
TCF12, TCFL5, TEAD3, TEKT2, TET2, TFDP2, TGIF2, THBS3, THSD1, TLN1, TMC3, TMC6, TMEM182, TMPRSS5, TNFRSF13C, TRAP1, TRIM25, TRIM56, TRIM7, TSBP1, TSPAN15, UFD1, USP11, USP18, USP41P,
VMAC, VPS11, VPS37B, VPS51, WNT3, XIRP1, XPA, ZBTB1, ZFAS1, ZFP28, ZFP64, ZKSCAN2, ZKSCAN7, ZMPSTE24, ZNF250, ZNF408, ZNF488, ZNF512B, ZNF687, ZNF852

Set: Genes Down-Regulated In Medulla Of 28 Week Old Atxn 1 154Q/2Q KI Mice Treated With ASO Vs Vehicle GSE114674
Study: GSE114674
